Gene set: BRD-K69840642_HDAC6 inhibitor ISOX_SNGM_6.0_h_10.0_um
Species: Homo sapiens
Database: Harmonizome dataset LINCS L1000 CMAP Signatures of Differentially Expressed Genes for Small Molecules
Set type: small molecule perturbation
Association: gene-small molecule associations by differential expression of gene following small molecule perturbation
Measurement: gene expression by L1000 assay

Increased expression (64):
ITM2A, CNN3, EYA2, TRAM2, FAM117A, CHN1, METRN, CHI3L1, FDFT1, IGFBP4, RAD9A, CRIP2, FOLR1, CITED2, TIAM1, RARRES1, MAPKAPK2, CAMK2N1, ZNF331, NDUFA2, TIMP3, GOLGA7, PEG10, ATP2B4, 1060P11.3,
CST6, PLA2G15, SLC1A1, SLC24A3, TPST2, SLC26A2, ADD3, RAP1GAP, SCPEP1, IGFBP5, XYLT1, KCNK3, GNA11, SRD5A1, CALU, GNAI2, DEPP1, MCOLN1, PBXIP1, FKBP1A, ID2, TSPAN7, GLRX, TFF3, DHRS2,
CDK19, TKTL1, LBH, NHERF1, NOSIP, SRGN, TIMM22, PCK1, BBOX1, HLA-DQA1, PLCB3, ARHGEF18, MGST3, PDZRN3

Decreased expression (107):
- NUP62 (nucleoporin 62)
- TUBB6 (tubulin beta 6 class V)
- CCNG1 (cyclin G1)
- GOLGA8H (golgin A8 family member H)
- CDK2AP1 (cyclin dependent kinase 2 associated protein 1)
- CCND1 (cyclin D1)
- NMI (N-myc and STAT interactor)
- DRAM1 (DNA damage regulated autophagy modulator 1)
- ATF5 (activating transcription factor 5)
- SELENOP (selenoprotein P)
- PDGFC (platelet derived growth factor C)
- ANXA1 (annexin A1)
- RBM47 (RNA binding motif protein 47)
- TLK1 (tousled like kinase 1)
- HOXB6 (homeobox B6)
- PLK2 (polo like kinase 2)
- PSMB8 (proteasome 20S subunit beta 8)
- LGALS3BP (galectin 3 binding protein)
- ALCAM (activated leukocyte cell adhesion molecule)
- XBP1 (X-box binding protein 1)
- MRPL19 (mitochondrial ribosomal protein L19)
- SLPI (secretory leukocyte peptidase inhibitor)
- EIF5A (eukaryotic translation initiation factor 5A)
- COCH (cochlin)
- SLC39A8 (solute carrier family 39 member 8)
- ANXA3 (annexin A3)
- CXCL8 (C-X-C motif chemokine ligand 8)
- POLE2 (DNA polymerase epsilon 2, accessory subunit)
- NUP50 (nucleoporin 50)
- ANK3 (ankyrin 3)
- SINHCAF (SIN3-HDAC complex associated factor)
- DDX3Y (DEAD-box helicase 3 Y-linked)
- DUT (deoxyuridine triphosphatase)
- RGS5 (regulator of G protein signaling 5)
- S100A2 (S100 calcium binding protein A2)
- TNIP1 (TNFAIP3 interacting protein 1)
- RPS4Y1 (ribosomal protein S4 Y-linked 1)
- ENC1 (ectodermal-neural cortex 1)
- ISG20 (interferon stimulated exonuclease gene 20)
- TLCD3A (TLC domain containing 3A)
- RPL27A (ribosomal protein L27a)
- STEAP3 (STEAP3 metalloreductase)
- KMO (kynurenine 3-monooxygenase)
- GOLGA8A (golgin A8 family member A)
- MSLN (mesothelin)
- SLC35F2 (solute carrier family 35 member F2)
- HMGA2 (high mobility group AT-hook 2)
- EPB41L3 (erythrocyte membrane protein band 4.1 like 3)
- CCNA2 (cyclin A2)
- BAZ1A (bromodomain adjacent to zinc finger domain 1A)
- PDGFA (platelet derived growth factor subunit A)
- NBN (nibrin)
- SLC7A11 (solute carrier family 7 member 11)
- RXYLT1 (ribitol xylosyltransferase 1)
- RCN1 (reticulocalbin 1)
- ANXA4 (annexin A4)
- FEZ1 (fasciculation and elongation protein zeta 1)
- CTBP1 (C-terminal binding protein 1)
- CIRBP (cold inducible RNA binding protein)
- JAG1 (jagged canonical Notch ligand 1)
- HNRNPH1 (heterogeneous nuclear ribonucleoprotein H1)
- ZNF652 (zinc finger protein 652)
- SFN (stratifin)
- FOSL1 (FOS like 1, AP-1 transcription factor subunit)
- KPNB1 (karyopherin subunit beta 1)
- VOPP1 (VOPP1 WW domain binding protein)
- KEAP1 (kelch like ECH associated protein 1)
- RDX (radixin)
- TRIM22 (tripartite motif containing 22)
- ALDH5A1 (aldehyde dehydrogenase 5 family member A1)
- SEL1L3 (SEL1L family member 3)
- KRT14 (keratin 14)
- SORBS3 (sorbin and SH3 domain containing 3)
- MET (MET proto-oncogene, receptor tyrosine kinase)
- TM4SF1 (transmembrane 4 L six family member 1)
- MFAP5 (microfibril associated protein 5)
- MTHFD2 (methylenetetrahydrofolate dehydrogenase (NADP+ dependent) 2, methenyltetrahydrofolate cyclohydrolase)
- FAS (Fas cell surface death receptor)
- KRT17 (keratin 17)
- ZHX2 (zinc fingers and homeoboxes 2)
- PRPS2 (phosphoribosyl pyrophosphate synthetase 2)
- PMAIP1 (phorbol-12-myristate-13-acetate-induced protein 1)
- ADGRG2 (adhesion G protein-coupled receptor G2)
- FHL2 (four and a half LIM domains 2)
- EMP3 (epithelial membrane protein 3 (MAM blood group))
- PLAGL1 (PLAG1 like zinc finger 1)
- RPS11 (ribosomal protein S11)
- TIMP1 (TIMP metallopeptidase inhibitor 1)
- C6orf62 (chromosome 6 open reading frame 62)
- DDB2 (damage specific DNA binding protein 2)
- DCK (deoxycytidine kinase)
- YWHAE (tyrosine 3-monooxygenase/tryptophan 5-monooxygenase activation protein epsilon)
- JCHAIN (joining chain of multimeric IgA and IgM)
- PTGIS (prostaglandin I2 synthase)
- PARP2 (poly(ADP-ribose) polymerase 2)
- MYC (MYC proto-oncogene, bHLH transcription factor)
- PDIA3 (protein disulfide isomerase family A member 3)
- PCLAF (PCNA clamp associated factor)
- COL4A6 (collagen type IV alpha 6 chain)
- SUV39H1 (SUV39H1 histone lysine methyltransferase)
- EIF1AY (eukaryotic translation initiation factor 1A Y-linked)
- TYMS (thymidylate synthetase)
- TBC1D9 (TBC1 domain family member 9)
- PAX8 (paired box 8)
- HMGB2 (high mobility group box 2)
- SPATA20 (spermatogenesis associated 20)
- IFITM3 (interferon induced transmembrane protein 3)
